Organism: Homo sapiens
Source: BioGRID ORCS (part 1 of 2)
Library: GECKO v2 (CRISPRn, knockout, Cas9)
Format: Pool, positive and negative selection
Genes scored: 20697
Analysis: MaGeCK
Hit criterion: Score.2 (p-Value) < 0.05
Study: Zhuang X (2019), PMID 31921143

Hits (5789):
H4C12, PLGLB2, MIR6859-2, TBC1D3F, PSMB5, CT45A2, KRTAP2-4, SPMIP3, YPEL1, GOLGA6L6, SPRR2B, MIR4690, MIR6833, ANKRD20A3P, MIR4474, H3C14, MGA, HHATL, 10638, MIR543, FOXD4L4, BRD9, KLHL22, CMIP, ABL1,
PCDHGA6, VEGFA, MIR5571, NSMCE3, CSH2, HLA-E, MAGEA9B, REXO2, MTG2, RAB36, BCAS3, ETV4, MIR8078, GRWD1, AGAP6, MIR6789, MIR6887, GAGE2A, MIR520H, COMMD3-BMI1, PCDHGC4, GINS1, MIR5582, COL11A1, TMED7-TICAM2,
IFNGR2, TRMO, QRFP, MIR128-2, USP17L5, MIR3149, CT45A3, C2CD4B, CDC20, MIR6800, MIR7845, YARS2, HSPA14, CABIN1, MIR320B1, MIR7108, PSMB3, RUNX1, ISY1-RAB43, TEN1, KMT2D, HUS1, CDH16, MIR1204, RGPD6,
PBX2, MIR1913, CLP1, PSMB2, SQLE, CDT1, GHRHR, ZEB2, MIR4430, RPL37A, RXRG, ZNF682, MIR3135A, FDPS, CA11, MIR4701, B2M, TPBG, JAK2, MIR3138, HNRNPC, ACTR1B, MIR4774, MRPL49, ANKHD1-EIF4EBP3,
GAPDH, FXN, S1PR5, ABHD15, RAD9A, ZBTB22, CCDC3, LMO2, SLC3A2, ZFPM1, LIPT2, MIR1268B, WDR77, SNAPC3, DEPDC5, RBBP6, ERP44, POLE2, MIR1207, PRPF18, MIR6891, PCDHA11, MIR6742, PTPN23, RPL3,
DAPK3, MRPL43, OSER1, TTLL3, KDM6A, GTF3C4, CCT8L2, MIR548AH, 100616233, HLA-A, CENPE, CTDP1, BHLHA9, TFPI, PTPN1, MIR487A, ZMIZ1, RBAK-RBAKDN, LRRC3, RAB6D, KRTAP19-2, CHST4, PCK1, EXOSC1, TRAPPC4,
RCN3, UTP20, KRTAP2-3, HEXIM1, MIR3156-1, TMEM232, PPAT, MIR874, MIR7706, MIR6719, PMPCA, MARK1, AASS, MIR3194, TAPBP, AIFM3, TNIP3, CLEC18C, SRCAP, CIAO1, CEBPB, SMARCD2, IKZF1, PKN1, PTPN11,
MIR4489, SLC37A4, ELF2, ZNF22, PTCD1, MED23, EIF4E, MIR4301, ENO1, MIR7975, UQCRC2, RABL2B, DNAJC5G, RTN4R, KPTN, DCTN4, RUBCNL, PELO, MIR501, COX7A2, NPRL2, INTS15, FPR1, MIR4749, MKNK2,
MIR19A, YJU2, NDUFB8, CLDN5, RRP15, KRT18, BUD31, GPR37L1, SUPV3L1, TAF2, OSGEP, ZNF812P, CASP5, MIR520G, MIR662, MIR802, CEP120, ELP6, RNF125, DHX35, RPL13, HS3ST5, DTWD1, DRC2, HSPA4,
LRRN2, MIR3689E, CTNS, HGSNAT, NLRP12, TPD52L2, SLCO4A1, NEDD8, MIR593, ABCD2, OSBPL6, 100500815, MIR9-3, MECOM, COX11, TSC2, LCMT1, SLC20A1, MIR6072, SCAPER, FAM78A, DRC8, NEDD8-MDP1, BAG6, MIRLET7E,
MIR3134, SIX1, TUBB4B, KRAS, MIR6133, SUOX, MIR3200, HNRNPA1, NPY5R, SSPN, SLC6A11, KY, OR6B2, WDR33, HSPBP1, TLR3, TRIM49D1, ATP5F1A, FAM168B, MIR5007, GTF3C1, ASIC2, TEX19, SNAPC1, CASP8AP2,
RSPH9, BCL2L2-PABPN1, MIR4793, NCAPH2, EEF1AKMT2, DHX15, RNF146, TEX10, WDR18, STAT5B, ATP6V0C, PITX2, XKR4, PAGE1, MED17, ZNF595, ZNF41, PPIL2, ATP11A, CAD, ITLN2, RPL13A, MIR431, KRTAP4-12, ZNF134,
C11orf40, BRS3, RPA3, MIRLET7F2, 102465753, ZDHHC19, MIR3919, CCDC78, MIR4768, GPR183, SRD5A1, DARS2, C1QL2, SNAPC2, KMT2B, ZNF689, COL6A6, CIMAP1A, DGCR2, SNRPE, TCF20, MIR1255B2, STMN4, TOMM40, PDLIM7,
NEFL, ZDHHC16, FOXL3-OT1, SMCR9, C11orf91, CORIN, ASPNAT, MPPE1, MIR548AK, SIK1, ARL14, POU2AF3, MIR3135B, UPF2, ENPP5, PSMB7, MTRNR2L10, TAF8, RHOXF1, MIR7-1, HDAC3, EDF1, MIR548F4, CMTR1, CADM3,
SSR2, FIS1, SGMS1, AHCYL1, NPIPB3, MIR519B, HAGHL, SMDT1, TTC29, RCAN2, CIMIP5, PTH1R, EGFL8, DNAJC22, NOP2, RGS8, DYTN, MIR1244-2, MIR4435-1, CCDC158, MIR4434, NR1H3, PSMB1, VCPIP1, ITGA3,
ITGA10, TMEM50A, KLHDC8B, TUBGCP3, BMPR1B, SRFBP1, MIR645, TCP11, SUCLA2, MIR4645, MICALL2, CHEK1, THRB, SLC22A10, SPATA31A7, SFXN3, MEX3C, TMIE, NAA38, PLCL1, NEUROG3, MINAR2, CETN2, MIR5680, MRPL12,
ANKRD24, METTL18, MIR4424, MIR6825, TNRC6A, DACH2, H2AC25, ARMC9, PI4KB, TYW2, RASSF4, S100A5, SRSF1, ARL5A, MRPL14, ATOSA, MIR3714, LYLDT1, RIOK3, ABCA13, BRIX1, ZNF781, NOL12, PAFAH1B2, PSMA6,
SYNGR4, LPO, GPR75-ASB3, METTL13, U2AF2, OR2T8, MGAT1, CCDC38, MIR4279, ZMYM2, HMCN1, ZBTB26, ANGEL1, MIR526A1, MCM6, MIR1205, KCNS2, PPIAL4G, MAU2, GFRAL, MRGPRX1, FBXO30, THAP7, TAP1, SNRPA1,
GOT1, SALL2, ESS2, MIR4538, PCDHA13, PAGE2B, FSD1, MIR6075, MAGEC3, KRTAP2-2, hsa-mir-3669, TLR10, C11orf68, DMRT2, NPEPPS, CCT3, TOMM70, ALDH18A1, TMEM143, DRC4, RAD51B, CD79B, DLG3, RPL36, PABIR1,
NOP53, NXF1, GLT1D1, MIR130A, SON, MIR5681A, TNK2, HIGD1B, CHCHD4, LY6G6C, C16orf90, ANKRD27, TRARG1, SELENOV, GCN1, EME2, MIR6859-1, TIMM29, KRTAP5-3, ZNF713, CFAP210, TMX4, DAD1, RNF121, JAK1,
CA12, KRTAP5-5, TFCP2L1, ANAPC5, MUC6, PRR30, XRRA1, LZTFL1, ANKRD11, DNTTIP2, ZNF337, CX3CR1, ZNF747, RIOK2, BCOR, BTBD3, DDX3Y, MIR204, RBMY1F, PHC2, KRTAP19-8, NCKAP1, KRTAP6-1, FAM53A, MIR455,
LSM12, SP110, SPINK1, LRRC4B, GPHRB, DNAJB11, MIR6507, EFNA5, MAST3, GORASP1, SHB, MMP15, PRR5-ARHGAP8, ACD, SERPINB9, H4C2, SKP2, SPANXD, HNRNPF, APOL2, MIR3713, RAB7A, HSF4, MIR3171, KLF11,
TTC34, ATAD2, LAMC3, ARID2, MIR4486, SLC16A1, MIR3124, TPCN2, CDH18, SPOUT1, BUB1, BRF1, RPAIN, EXOC3L1, MRPS31, FAM25G, MIR6791, MFAP5, DPY30, KRT74, KLF13, ZFX, ATP2B4, MIR302E, LILRB3,
MILR1, TCEAL3, MIR1469, ERCC6, RFC3, ARMC2, TOR1A, MIR4294, TRIM9, IFT43, AAK1, MMAB, CD2BP2, ATXN3L, TRIM39-RPP21, PRKDC, RCSD1, LPIN1, NXNL1, ARFRP1, RELB, RELCH, MIR520C, CCNA2, ASTN2,
CYB561, EMC3, CEP250, ITGAL, FAM78B, MAML2, KIFC2, MIR6770-3, ATP11C, STAT1, TMIGD2, KAT7, ABCC5, WDR1, GNAZ, FXR1, M6PR, MIR548H1, MIR6766, 100616427, HNRNPH1, NACA2, BRAF, MIR7111, MCM5,
MIR346, PLXDC1, RPF2, SUCLG1, ZNF415, TTR, NHP2, MIR4282, SLC35E3, MYO18A, SLC7A6OS, PCDHA4, EPHB1, GOT2, CNIH3, LINC03106, GMPS, AIMP2, FCRL4, MAIP1, PLA2G2D, MIR6512, MIR513A1, MIR4278, MIR875,
ADAD2, NUDT13, MYO1B, MYOM2, RIMS1, NONO, DNAH8, MIR6130, MIR3622A, CCDC127, MIR4491, THOP1, MRGPRD, NEDD4L, MIR1286, TRPM2, MIR4436B1, PIM1, UNC93A, GPHA2, L3MBTL3, SLC25A47, BAZ2B, PXYLP1, SPATA31H1,
NECTIN3, SMC2, CFC1B, MARCHF10, NPC1, CXCR1, JMJD1C, CARNMT1, SLC4A11, ATG9A, HOMER3, ATP6V0D1, LTN1, IFNAR1, GALK1, DCPH1, RIPK4, CYP4F2, TRIL, IL21R, AIG1, NUP54, ZNF83, MYB, GDF6,
DMTN, DUSP26, EPB41L3, MIR933, CHRFAM7A, ACTR1A, NUP43, SRP68, ZNF506, DIO3, OMD, GOLGA1, MIR4523, ENPP2, TSPAN5, HLA-C, HEMK2, H2AC1, ULK2, SULT2A1, CEP70, MIR3180-5, ZNF253, LRRIQ3, MIR4448,
DDIT4, AK1, PHF23, STK24, CRYBG1, SLC67A1-AS, MLLT1, MIR7151, PHB2, MCC, COPS3, MIR557, LYL1, PDCD10, RHEB, FBXO28, SCFD1, TARBP1, GABRP, DMRTA1, SFT2D3, SLTM, IL1R2, CTAGE6, SNCG,
GBX2, SHF, MIR4722, LORICRIN, UNC5CL, TIMM13, MIR2117, UBE2J1, RNFT2, FOXM1, ASB3, SEMA3G, VMA12, GNLY, 102464835, PDZD7, FST, HADH, ELOB, POTED, RLF, PPFIBP2, ANO3, GZMA, MIR4743,
PPP1R27, DYNLL1, LRRC52, ZNF256, C2CD4C, TPST2, DDX23, MIR4472-2, MIB1, FIZ1, DOLK, TM7SF3, ALPG, CEACAM3, P2RX6, MIR6776, DHX16, FCHSD2, MYH10, ECI1, ATP13A1, RNF213, HCN4, MIR600, CRELD1,
NDRG2, MYH13, MAGT1, TSPAN17, TIMM22, TYMS, ZPLD1, UXT, B4GALT6, SLC44A1, MIR24-2, BACH2, ASB12, TMEM191B, SH2D1B, SMG6, PGLS, RUBCN, ITGB1, MIR6795, TIMELESS, BICRA, MIR3178, UTY, MIR192,
TPGS1, TIMD4, CFAP184, RAD51AP1, C22orf31, STX8, CFAP47, PNRC2, MAPK4, BRMS1, OPCML, SLC6A6, EYA2, ZNF512B, ZAR1L, ERG28, MIR584, TNFRSF17, CACNA1B, PDCD2L, MIR320E, ONECUT1, CHD6, ZNF350, CWC25,
GGTLC1, OR51I2, MIR5003, SMIM3, EIF4G1, TSPAN11, SLC15A2, RAD21L1, ENAM, NSMCE2, UQCRC1, MINAR1, ZDHHC8, MIR5091, NPDC1, KRTAP6-2, BEND3, XPO1, DRGX, ERAL1, GP5, LCE1C, SCUBE2, CPSF3, CDC42EP5,
SEPTIN2, ZNF658, PRSS3, CDK12, TOM1L2, ABCC11, ACTG2, MRPL10, CNOT6L, ACTR6, LRRK2, ZNF292, CPA6, ZNF182, MIR4522, SIAH3, ZNF580, PHF3, C17orf75, KHDC1, VSX2, RBM14, OR51B4, SIGLEC9, USP17L3,
MIR3201, SCN5A, EEF1A2, FDX1, FBXO24, ECRG4, SSTR4, SMARCA5, FEM1A, KAT8, MSI2, MFHAS1, CCDC12, TSSK4, E2F6, MARS1, RPL17, DGCR6, ERCC2, PRKAR2A, CAMTA2, ITPKA, MIR922, TEX15, PPP1R12C,
CYTIP, DPH2, DDX55, OVCH1, MIR3658, KCNG4, HSD17B10, STXBP5L, ANKDD1B, CMTM7, RITA1, LMAN1L, LNX1, DNTTIP1, UQCC6, CUL3, PCSK7, GRPR, MIR4685, CTSF, TMEM236, C4orf46, LHFPL4, ZNF142, ST6GAL1,
NUP107, ELF1, GPR21, MIR3163, ARG1, SDS, NAA30, MASP1, EIF3M, LINC02911, MIR4328, PDCD5, PER2, EPOR, SMU1, MIR5787, OR7C2, SMARCA4, CTAGE1, TKTL2, HYOU1, MIR644A, ZC3H7B, ZNF823, MIR6879,
MIR100, SPMIP10, JDP2, FARS2, LDB1, MUC15, GRK3, MIR377, GGT6, ABHD3, ARHGEF11, GTPBP4, MCCC2, REPS1, SIN3B, NOP10, KLHL20, CCNE2, MTFP1, MIR548AU, NCAPD2, IARS2, CAND2, TESC, PGPEP1,
TATDN1, ACBD5, MIR6793, FAM47C, BTN3A3, LY6E, C4BPB, PLEKHF2, GJD3, UMPS, MLPH, NAA60, RIPK1, MIR3148, PSG2, MFSD12, SLC10A6, CNTD1, STAC, SYNCRIP, KRTAP10-10, ZCCHC18, UTP15, CCDC22, MYLK3,
KNG1, VLDLR, MMS19, CNTRL, BIRC5, PRRT3, SDHAF2, ZIC1, SLU7, LDHAL6B, UBTF, MIR3934, OVOL3, NCBP2, RTP1, DCAF13, DBNDD2, HRK, ATP8B1, PAXBP1, RNF168, CD8A, SAPCD2, RBM17, TBX1,
MIR548AC, DCTD, FBXO46, FRG1, SCAND1, AHSP, ROMO1, RNF103-CHMP3, AMZ1, AHSG, RTP3, MIR6806, MIR590, CIRSR, MIR937, NAALADL2, ANO8, CD4, OR8G1, PNPLA1, M1AP, MIR4735, RPS8, CBLN2, MESD,
MIR612, SLC7A13, DCBLD1, MT1G, POLR2E, CRYAA, PRPF38A, AXIN2, NFE2L1, PPP1R13L, RAG2, OTUD5, MIR2113, IRAK2, CMTM2, MINDY1, SYAP1, MIR339, RPA2, PARP6, ZNF793, CDK2, NLRP11, SENP8, CCDC154,
HPN, LINC01600, HYPK, CYB5R3, ALLC, MIR1178, PPIL1, CBFA2T3, LMBRD2, SET, ZMYM3, VANGL2, TAF3, TDRP, UBAP2, SLC35A1, AMTN, MIR6721, SOX9, SMYD3, PWWP3A, MARCHF6, PCOTH, LIFR, ADCY3,
RCOR3, MIR3132, MIR4742, ZNF607, ZFP82, NKAIN2, SLC31A2, CDK8, OR4B1, PRR27, CCDC177, LPCAT3, EPPK1, SLC39A3, RAPGEF2, XPC, SLC27A2, AMBN, PRCP, ERRFI1, KLHL1, MAEL, OR6C68, EXOC6B, ANKRD1,
NIP7, EIF3D, ZC3H3, TRAF5, KAT14, PEBP4, LRRC4, SBK3, PTPN6, ZFP37, SEMA5A, ERICH5, ANGPTL2, REEP4, MRPL20, ATP5F1B, ITIH3, MIR3960, ZNF71, AP1S2, CHD7, MYL11, MED27, OR13F1, SHLD2,
ZNF835, MIR574, CC2D1B, SH3PXD2A, ZNF490, BCAR1, RHEX, NTSR1, KRT6A, MIR1298, TBC1D31, CAMK1, GRIP1, MIR3145, L3MBTL2, MIR665, NEUROD4, ZNF501, MYEF2, RNF126, FN1, GSTZ1, ADAMTS2, GASK1A, SLC2A2,
CFAP251, RBM15B, BCL2L14, MED25, SMYD2, TMEM259, PRTG, MLKL, TERT, MIR539, TOMM20, RABL2A, KCTD12, CFAP299, MRPS35, KCNIP4, RIC8B, BPIFB4, SPINK14, RBM4, SGCB, MIR548B, RND3, VWCE, IGFLR1,
VCP, USE1, EFHC2, MAT1A, FGF20, MIR3665, CDRT15L2, PSMG4, PICK1, DSG4, WNK4, SEPTIN14, MIR302C, SLC25A20, PLCB3, BTBD10, SDK2, H2BC21, MIR7161, OR8D2, DEFB133, AGBL1, RSAD1, CSRNP2, PRKD3,
SLC38A10, DOCK2, DUXA, ST3GAL5, FGF7, ZNF558, MIR8083, MYO5C, MIR4765, WRN, POT1, PROM1, DGKE, EN1, ZNF274, CTNNA2, PLLP, VMAC, WDFY4, CD3G, CD93, SF1, KCNMB3, GNE, 100616448,
PILRB, ZBED11, MIR4298, SEC22A, GYS1, MIR502, MICU3, MTDH, TACR1, SMYD1, 100616458, MARF1, MYH4, FGF14, FZD7, MPHOSPH6, CSTF2, OR2H2, NCOA1, MIR4641, UNK, NCOR2, WDR70, OR5L1, MCMDC2,
PRPF19, AP1G1, FAM149A, MXI1, CTNNBL1, ZNF843, MPV17L2, CFAP53, ADCY10, TAS1R2, TIGD2, OTUB2, HLA-DMA, LDHB, PKIG, FLG2, GNG7, LINC01587, MIR3678, CENPM, MIR5047, MIR518F, CTU1, EIF4EBP1, SLC22A25,
NEK5, CEP15, STAG2, CEP57, ASH1L, PDCD2, ASMT, MIR7112, CDRT15, CDC34, INCENP, A1BG, PCSK1, OVOL2, HCN2, RLN1, PTMA, ELAC2, REEP3, ZBTB44, CEP97, QRSL1, KRT6B, NSF, CACHD1,
PRB2, WNT2B, EYS, CDADC1, CARD14, COL28A1, SLC40A1, HSPB8, HAUS7, CUX2, CCR8, KNDC1, MIR4696, SMCHD1, KRTAP27-1, CYLC2, PMP2, CYS1, MIR1468, OAZ1, TRAPPC2, YBEY, MIR6499, FGFBP2, GTPBP8,
IPCEF1, C6orf52, SPATA13, MRPL3, SEC24A, ZNF365, MIR3152, SEMA4B, POU6F1, BBS7, LILRA3, MIR6785, CCDC39, MIR1243, SPATA32, MIR6127, MIR579, OS9, MIR4767, RPTN, POLR2K, GTF2E2, MIR4729, BTN1A1, PGRMC1,
ERBB3, LIMK2, CARD6, ALG9, LCE6A, DYNLRB1, INTS3, PRICKLE4, GALR2, MMAA, GATC, STON2, TTLL2, GALNT7, PIP5K1A, UPF3A, ZHX2, CCDC28A-AS1, BCL2L1, SPN, MYSM1, TIPE2, PCDH1, RNF181, VPS28,
ARCN1, CMTM4, ASB5, GPR75, PNPLA3, CDK10, TTC24, LSM14A, NTF4, CKMT1B, IL12RB1, VSIG8, DRAM1, OR7G2, CYSTM1, RPLP0, PEX26, TIFAB, SIAE, MYDGF, ASGR1, ZC3H13, RCOR2, MIR2114, MIR1185-1,
MRPL55, TMOD4, ELMO3, COBL, MIR1236, HBS1L, H3C3, OR6C6, MIR599, OTUD1, BANK1, CCL27, EOLA1, SMIM14, OR51A2, COQ8A, MIR448, NIPA2, SAP30BP, MAGED4, ZNF787, KLK1, HMGN1, OSGIN1, HCN3,
MIR890, ACSF2, MIR5701-1, HOXD12, PLSCR3, RTCB, PML, PNCK, TNP2, PPP1R12B, POLR3K, SAFB, LRFN5, TMEM14EP, LAD1, MIR8063, MIR3615, OLA1, SOWAHD, FOSL2, GKN1, SLPI, SOCS4, MIR1911, SLC6A9,
NFATC2IP, SERPINI1, RPL23A, SPNS1, UTP11, NMRAL1, NUDT1, CRYBA1, BTN3A2, ATF2, GSK3A, ACAD10, SOCS7, MTF1, MIR3529, GART, MYO19, SERINC3, IRF1, KIF9, PDC, MIR588, SHISAL1, MCCC1, MIR765,
MIR4496, SNRNP40, STATH, MBOAT4, SMARCB1, EIPR1, PTGIR, MIR6863, LINC01387, SALL3, OR5B2, MIR380, GMPPB, FJX1, TXNRD2, CLUL1, MIR6838, CRCT1, HAS1, OR13D1, SULT1A2, ZNF267, SOD3, PWWP2A, TMEM63C,
MTRNR2L3, GALNTL6, COX6B2, UNKL, MTHFR, RAP2B, CBY1, FAIM, NMU, BARD1, HDAC6, MIR641, FGD3, CHMP6, SLC12A2, DDX19A, MLF2, ALDH1B1, WBP1, IL34, FAT4, PLEKHA5, CBX6, MPZL1, BCL2L11,
FTO, RNF157, SLC16A2, MIR6873, GALNT4, POLR2M, KRT16, H3C2, DYNC1LI2, ZNF446, ZNF626, RIC1, RTTN, MIR504, FAM170A, TAS2R8, SHISA7, SMIM15, SDHB, ARID3A, TRIM13, TEAD1, FBXO43, MGAT2, ABR,
MIR4668, ADAMTS4, UBXN1, SPMIP8, DCTN3, TIMM10B, FAM194C, SPATA22, MIR4661, SELENOP, CYP20A1, MIR548X2, KLHL3, SPACA4, MIR223, ZNF225, NUGGC, WAPL, INSIG1, SP4, SFMBT1, IL1RAPL1, DPP10, OR13C4, TADA2A,
RAB11FIP4, SLC66A2, EFR3A, KRTAP9-2, CCDC116, SYT12, LAMP1, CLDN17, P2RX4, CLEC18B, EGFR, PRRT1, NAAA, SCGN, RPA1, PTPDC1, NOP56, RUSC1, RPL29, KRABD5, NPAS4, GLI2, SLC9A5, GSTA2, SRD5A3,
ADAT1, DCAF10, CUL9, TSLIG2, NARF, CNKSR1, SLC9A9, NANS, GSTO1, TMX2, CIMIP6, TMEM233, DCLK3, EPG5, ENPP7, BBX, DEFB112, FAM53B, MIR650, NCOA4, ATF6, PCLAF, ZCCHC2, SLC22A12, SH3BP2,
PRPF39, MIR146B, KLK6, MMP24, CDR2, DDX1, MIR301B, MAS1L, UBQLNL, DTYMK, UVRAG, TNRC6B, ZBTB8A, MAP3K20, SBSN, SEC31B, TGM4, MIR20B, ELAVL2, PALLD, SEPTIN4, MIR2467, WASHC2C, MIR6852, ITFG1,
CEP192, RGL1, CCR6, PRTN3, GCLC, CNTN1, PYDC1, VPS54, H2AX, COL4A2, BMAL1, TM9SF1, RRM2, BDNF, MAST1, GPR173, SYNE2, CCT7, SRRM4, CDK9, ANAPC7, HYDIN, SMIM22, TNFRSF10A, MGST3,
POLH, SLC25A14, INAFM1, DPP7, SP2, ERCC1, DDX56, BAZ1A, HEMGN, KIF1C, PEX5, CISH, RINT1, SLC7A4, SYBU, CLASRP, IST1, TMBIM1, IP6K1, MIR6787, DNPH1, HOOK2, MIR3159, PRC1, CD83,
PRPSAP1, NUDT7, AP1S3, CNNM3, SLC30A6, RBM47, INHBA, LY6H, GIPR, RSPH4A, XPR1, PPP1R8, CNNM1, RRP1, KANSL3, EMD, CD163L1, NPSR1, TDRD12, CENPF, RSPH14, CRYZL1, CACNA1A, TP53TG3D, ACKR2,
DLGAP2, FMNL2, PRPF6, TRIM64, UPRT, SLC1A1, EGFLAM, EIF4A1, MIR129-1, RPL35A, CBFA2T2, FAM120B, WDR7, CCNB3, PRXL2B, OR1Q1, EMILIN1, KCTD2, TPP2, MIR5187, KLHDC2, PELI1, AIF1L, GGT5, DHRS2,
GADD45B, PLA2G7, C1orf21, OR10T2, PDGFRL, SPATA8, TNP1, MIR484, DACH1, PSMD9, UBAP1L, RARS2, LRIT1, RARS1, NANOGNB, CHEK2, FXR2, SLC22A20P, SH3PXD2B, USB1, OR51F2, MTCL1, MIR6770-1, ATAD1, SLC25A3,
KIR2DL1, NOL8, CORO6, CES1, GOLGA6B, C9orf50, FAM184B, NDUFA3, MIR6516, MIR573, AGTR1, PIGO, OR8B12, DDX51, KCTD8, SATB2, ZFHX2, ETV5, MIR3610, ACRV1, BEST1, GATAD2B, IL36A, OR1D2, FBXO39,
MAGEH1, RBM14-RBM4, LYSMD3, FAM162B, PYCR2, FAM169A, USP36, DNAJC13, FGFBP1, ACTL6B, MIR3976, NIBAN1, CIB4, CALCOCO2, MIR1226, RPL18A, MIR370, MIR6126, GPR150, APOBEC3A, TMEM238, DAAM2, DNAJC2, CTAGE15, VPS9D1,
MIR6784, SLC9A8, VDAC2, HORMAD2, TEX14, SERF1A, LIN7B, HSPA1A, ATF5, SGK1, EXOSC9, SIRT5, AGXT, MACROH2A2, BRD2, RGS7, ZKSCAN7, DCT, OFD1, CYP17A1, TP53INP2, YJU2B, MIR5195, MIR1273C, MIR877,
MIR718, ABHD1, MIR5688, ZHX1, ZNF598, SERPINA6, MIR4266, SKA2, NFE2, VPREB3, ODAD2, CLIC2, RILPL1, RPL7A, KLHL9, GPR17, PACSIN3, BNIP3, VPS25, MED30, FOXN4, BDH1, HLA-DPA1, AUP1, ANKRD20A1,
NAE1, CECR2, CLDN10, IP6K3, DEFB126, C9orf152, SPATA31D3, RAD54B, ACAP1, BAG5, ESF1, KRT77, MIR4687, SFRP1, PEAR1, KLK14, FEM1B, OMG, GCSH, SAMD9, TPD52, SPRTN, ABCA6, DNMT1, NYNRIN,
UNC13D, CUBN, KHDC4, DDX59, PKD1L1, FAM3D, VMA21, OR2T6, CACNG2, GATAD1, NTRK1, GMNC, GPRIN2, DNMT3B, CYB5R2, MIR4437, ENOX2, TOMM40L, MIR6874, RREB1, CREB3L3, PLEKHA2, VTN, SNX16, GMIP,
SIX5, MIR181C, COMMD2, REDIC1, RP2, NFATC1, IQCN, AGPAT1, PTPA, SCAMP5, OR4K15, HOMER2, RPL6, WASHC3, PLEKHB2, MIR4471, EPS15, SMNDC1, AGPAT3, ZNF248, CRTC2, HNRNPA3, KRTAP10-9, ZNF233, AFDN,
LRATD1, VWA8, SLC5A10, AGAP1, KCNH5, TXK, CMSS1, OR4K17, KDM3A, MAPK7, PNN, MIMS2, MT4, IFT172, NOP58, SERHL2, SSH3, GBF1, FGFRL1, CAVIN4, KLHL7, TDG, CDX2, AK3, RHOD,
LCE1E, SH3BP1, ARID3C, SAXO5, TP53RK, TCF4, IFITM1, MIR6818, RLBP1, POF1B, ABHD10, MUC20, CAT, CCNF, NDUFS7, MIR1250, SLC8B1, GCFC2, DMKN, HIF1A, DUSP21, MAG, CDSN, MPLKIP, TP73,
CHID1, PGGHG, ZDBF2, IL17B, SLC52A3, MIR224, SFTA3, TSLIG3A, TAAR5, ARHGEF35, OR2L2, MAGEC2, FAM163A, SEPTIN7, UNC79, MIR4720, ZNF765, PGCKA1, MCUB, MIR615, EPHB4, PPM1F, SAMTOR, CLEC6A, LHX3,
GPRASP2, ECH1, PLAUR, DDIT4L, MAP3K5, BAG3, JMJD4, ELAVL1, NTN4, PIP5K1C, CCAR2, KIF4B, RNASE13, STK16, KLK2, DNAAF6, MTMR9, SIGIRR, SORBS3, SLC26A7, B3GALT2, HSD17B6, HES7, TGIF1, PRB1,
RPS11, DUSP18, SLC45A1, TBCCD1, PALD1, OR4D11, C1QL3, PLCB4, SF3A2, SLX4, SLC25A4, CAPN8, SLC51A, PRDM15, APOBEC3B, MARCHF3, ZNF609, SPCS2, SPTBN2, CCNDBP1, ZNF729, KLHL11, CTNND1, DLG5, WFDC5,
PHF1, MEX3A, VWA7, PTCHD4, REV1, ASB9, PLXNB2, TIGD4, TOB2, RAB5B, OOSP2, ZNF475, ACSM3, KCNJ3, CYP2R1, GRAMD1C, ARHGAP40, STOM, TNFSF12-TNFSF13, SH2B1, TSACC, NME8, AGAP11, LAMA3, CR1L,
AK9, PPP1R14A, TMEM41A, ALG2, CIB3, NT5DC1, LYPD8, ADPGK, LECT2, MYL7, BMP7, LSM11, SLC18A3, GLB1, PLIN1, H3C12, PLEKHB1, NEBL, PPP1CB, OR4A16, ANGPTL6, A2M, MECP2, KLRF1, NXPH1,
MYO1G, POLD4, KAAG1, TMED6, FAAH2, HRC, WFIKKN1, HELZ2, SH3KBP1, RPL37, PGRMC2, PGAM1, DHX37, LARP1, RFPL4B, SRRM2, ASTE1, SKI, ZNF227, DCTN5, KCNV2, MTMR1, P2RY6, NPAS2, DSCAML1,
SLC35A2, TUBB8, TM4SF4, PLAGL1, DNAH12, ADAMTSL1, MCM7, VPS52, PSG4, CENPN, XKRY, MMS22L, ENTPD3, MED24, MCM2, PADI6, POLR2C, GUK1, RASD2, RAD54L2, ZBTB24, ZNF81, HRH4, CKAP2L, LYN,
CDKL3, GLTPD2, BLOC1S6, C21orf58, ZNF665, RGSL1, UBA6, ZNF592, SPINT2, TOLLIP, SYT9, TEX35, PIP4P1, LHB, DUSP22, MLN, VWA5B2, OXT, ENTR1, RHBDL3, BTK, C2CD2, CST8, STX12, HERPUD2,
TAF5, TNIP2, PGBD3, ESR2, TC2N, HDDC2, SOX13, CYSLTR1, A3GALT2, VDAC3, TRAPPC12, GRIK1, CYP2A7, BIN3, TMEM131L, CYP2C19, HEMK1, CD81, GPN3, SLC6A19, DEPP1, FPGS, PRM2, ATL2, SRSF5,
SUPT20HL2, RSPRY1, SLC66A3, ADAM10, SCG3, ABHD17A, TMPRSS2, USP32, PAPPA2, CRIPT, TJP3, MNS1, B9D2, MFGE8, ALAD, ZNF74, KCNJ6, POLR3D, ADCY6, C1QTNF5, CLK2, AMPD2, SERP2, TSN, FCN1,
IRAK1, BUB3, YIF1B, SMARCD1, POGZ, BPIFB1, POLR2A, MCFD2, ELOC, MREG, ITPR2, CFHR3, ABCA3, PLCG2, LRP1B, DPY19L2, XKR9, ZNF100, KMT2A, ZPR1, GCAT, TECPR2, CTNNB1, ZP4, VPS72,
SMIM21, ALOX12, LIX1, SPTY2D1, CENPT, CD160, PLS3, HABP4, ADAM8, CIDEC, ZNF354C, TGM2, CETP, CD47, ADAP2, SLAIN2, C6orf89, ZNF845, SLC38A12, SYK, GCC2, ELL, CFAP77, TIAM2, SYT3,
SLC17A2, CAPZA3, BCL9, OBP2A, SPACA9, KRTAP13-4, OR6Y1, OR51L1, TRAIP, HSCB, BRMS1L, FLT3LG, RGS10, TRIM43, PACS2, GHDC, GIPC3, FOXF1, FANCA, HNRNPA2B1, SLC16A8, EMILIN3, PELI2, ZNRF2, RETREG1,
CFAP58, ZDHHC1, TK1, GPATCH2, PEG3, IGSF5, MGAT3, CCRL2, MEAK7, SEC24B, ATP8B4, HCCS, KIAA1586, S100A11, PI3, ZC3H12B, AVPR1B, SLC2A8, PPIA, MCF2L, IDO1, CYP19A1, SPANXN1, UBE2E1, GPR137,
PCSK1N, GOLPH3, AGA, NETO1, POLD2, SATB1, GFRA3, ALK, GNG2, LRRC31, TRA2B, RBPMS, C9orf40, SLC25A53, P2RX2, PHF20, UFL1, IFNL4, PAX2, ZNF234, HSF2, APOL5, SAMD12, NDUFA2, CTPS1,
DZIP1L, NUBP1, STPG3, CANX, XRCC2, AFP, MYOZ2, INPP5F, AREG, TADA3, CFAP20DC, ZNF623, ZNF320, NHLRC2, ELK3, PRDX2, IFNA5, SS18, BAG2, GTF3A, LINC02860, KCNAB1, RBM6, NPM1, TUBGCP5,
DIRAS1, NEMF, DUSP2, SLC22A1, PSME1, CXCL8, CCNE1, COL4A5, TMPRSS6, TNFRSF13C, PSD4, TMEM102, STH, PRDX4, LRRC26, CYP24A1, GNB1L, DMXL1, ANKRD13D, ARSF, ADAMTS7, GPR174, PUM2, SNAP47, DLGAP5,
LHX6, ENPP3, AARS2, ZMYND19, GDI2, KIF5B, POU4F3, INCA1, TBC1D22B, GSTA3, HLA-DQA2, SMG7, MBD3L2, ERAS, TRIM72, STX16, ZDHHC20, NPIPB5, SLC13A5, RBPMS2, ARR3, DUSP9, VPS26A, SLC5A3, SLC44A4,
RAET1L, GRINA, MFAP3L, SYT7, SERP1, CEBPE, IFNA16, PRELID1, FERD3L, ADAMTS14, TIPE1, ZBTB1, CCDC62, KDM2A, FNDC7, EIF2S3, PDIK1L, SART1, XAGE3, IFI6, LRP2BP, PLEKHA1, ALG8, LSM1, COX6C,
TOMM5, JMJD8, CHML, FUT7, ACTR2, SCP2, GTF2H4, NUP88, PATJ, GGTLC2, ZNF496, TPM1, SSBP3, OR1L6, RTF2, RASGEF1A, SZT2, SKIL, WDR24, SNRPD1, SPATC1, YIPF1, ARL4C, SIRT2, C9orf43,
CKS1B, RABL6, SCO1, ZNF493, VEGFB, HBQ1, ISLR, AEBP2, SEL1L3, TRAPPC6A, APOA2, PARP15, COX6A2, GFRA2, NWD2, ROBO2, TEX264, FAM219B, FURIN, ARL5C, CCNK, GOLGA4, TYW1, FAAP100, DYNC1H1,
PDP1, OR2T35, RBKS, MYO1A, GABRR2, ACRBP, MAT2A, ELF3, MEIS2, MAP3K7, NAGPA, ARL6IP1, AGAP4, KIAA0319, LGI3, SPOCK1, RTL10, KIF26A, SUN3, IMPDH1, MYG1, FBXL14, TBL2, OGA, PLEKHO1,
STXBP1, SLC35A5, NUP214, NAA50, FOXQ1, SIAH1, TBX22, CRISP1, TARDBP, TSPAN14, SLC10A5, MRPL30, SPRR3, VMA22, ARL10, VAPA, PRRC2C, ARSD, FBXL18, PRKN, ABCC12, DOK6, LIN37, P2RX3, NANOS1,
THSD7A, UCN2, HNRNPH3, HFM1, TSPAN9, ENPP6, FLG, ZNF519, MBOAT2, PHC3, CREM, CAB39L, UBE2NL, CLEC1B, HRG, PLD2, EXD3, CRAMP1, H2BC9, KRTAP5-1, C5orf52, NUFIP1, TNRC6C, USP40, APOBEC3C,
TMEM191C, RUFY2, OR8B8, HAPSTR2, TRPV1, NME9, TSPAN7, RIOX2, KRT37, USP30, PAIP2, BRCA2, OR2L3, PDLIM1, CALCRL, SNX19, FAM234B, KLK9, UBR5, CD55, ACSBG2, CAPN15, KCNMA1, DSTN, PSMD10,
ARHGAP35, NDUFA10, NCKIPSD, STK38L, ZNF821, IL16, PRAMEF1, IL10RB, CYP27B1, CBX4, LCE2A, PCDH10, BLOC1S5, SPTLC3, SUDS3, PPFIBP1, RBM22, HAND2, CCK, LCE3D, RABGAP1L, VASH2, ZIC2, SPEF1, HIBCH,
ZSCAN25, DGKG, SMCR8, MCM9, SLC24A5, CFAP126, FCRLA, ZBTB43, CHTF8, NAGS, STRBP, TEX2, FLOT2, CTSO, ROM1, ENDOU, IPO13, MRFAP1L1, TRIM32, STX18, PSME4, CNKSR2, CRHR2, P2RY1, TBXAS1,
ZNF671, SLC38A3, TMF1, CNEP1R1, SLC27A3, BACH1, FAM174A, ODAPH, TRADD, ZNF280C, ACOT13, SMPDL3B, IGF1, AXIN1, CBR3, DCAF1, TTBK2, ZNF165, HELT, KAZN, SMIM43, SLC10A3, LPA, PROX2, LRAT,
NUPR2, CYB5R1, HS3ST2, CENPK, MAN2B2, ZRSR2, RADIL, XKR3, SHISA4, NAB2, ERF, PLEKHF1, C15orf32, FCGRT, CENPA, LBR, DYM, KRTAP4-3, MPC2, DOCK1, CCL1, CYP2D6, MRPL32, ARHGEF18, DTWD2,
VSIG10, TOX3, KCNN2, ZNF837, SPINK7, PAPSS1, TCF7, ZFP36L1, KRTAP13-2, ATP2A2, CSPP1, CYRIA, SHISA6, SERPINA11, RPH3A, EPSTI1, ATF4, RNF187, SIRT3, KRTAP4-7, TICAM1, PROCR, BRSK2, AKAP13, TRAP1,
ARRDC3, PKLR, NDUFAF2, PRR29, TGFB3, CDC42BPG, GABRA3, CA4, ZNF263, TACC3, HLA-B, HOXD8, TMTC4, MTMR2, DIPK1C, SACK1H, DNAJB2, LYG1, EDN3, GSG1L, VASN, ILDR1, ATG7, PON3, USP21,
KCNK1, PXT1, PUM3, GDF7, STK26, LCN1, SOS1, TMEM205, GSKIP, MLYCD, RNASE6, OOEP, BUD13, SCRN1, ZNRF4, WDR87, DLC1, TARM1, RFC1, KLHL24, TBC1D10A, SDC2, CD300LD-AS1, DPF3, WBP2NL,
KRTAP25-1, RNF115, OR52I2, PDE3A, ADAMTSL2, SLC5A7, CETN3, ZFAND5, TCF12, NKX2-3, NCOA3, IL26, EIF2AK1, PYGO2, DYRK1A, ITCH, DPM3, PUS7L, PLEK2, COPS6, MAL, MTERF4, TTN, PRPF4, SAR1A

Screen: Cancer cell response to natural killer cells in K-562, IL-2-activated NK cells 0.3 Ratio of effector cells/target cells
Genes with a negative beta score indicate knock-out of the gene results in increased sensitivity to natural killer cells, genes with a positive beta score indicate knock-out of the gene shows reduced sensitivity to natural killer cells
Cells: K-562 (Chronic Myeloid Leukemia Cell Line)
Setup: NK cell exposure, 6 Days, IL-2-activated NK cells 0.3 Ratio of effector cells/target cells
Phenotype: cell proliferation
